Set: BRD-A11702965_230752_HT29_6.0_h_10.0_um
Species: Homo sapiens
Database: Harmonizome dataset LINCS L1000 CMAP Signatures of Differentially Expressed Genes for Small Molecules
Set type: small molecule perturbation
Association: gene-small molecule associations by differential expression of gene following small molecule perturbation
Measurement: gene expression by L1000 assay

Increased expression (29):
ADH5 1060P11.3 IFITM1 MAGEA3 STC1 UCHL1 CNPY3 S100A7 UGT2B15 METRN PBLD PRKACB HLA-DQB1 SLC11A2 E2F2 TXNIP COL1A2 APLP2 KCNJ2 COL3A1 HLA-DQA1 TOX CHI3L1 COL6A1 ZDHHC11
RASGRP1 TPD52L1 STC2 GPM6A

Decreased expression (42):
- AZGP1 (alpha-2-glycoprotein 1, zinc-binding)
- CCNA2 (cyclin A2)
- CD36 (CD36 molecule (CD36 blood group))
- CDC25A (cell division cycle 25A)
- CEBPB (CCAAT enhancer binding protein beta)
- CRK (CRK proto-oncogene, adaptor protein)
- CRYBG1 (crystallin beta-gamma domain containing 1)
- CX3CR1 (C-X3-C motif chemokine receptor 1)
- EIF4G1 (eukaryotic translation initiation factor 4 gamma 1)
- FABP4 (fatty acid binding protein 4)
- FBXO11 (F-box protein 11)
- FHL2 (four and a half LIM domains 2)
- FOSL1 (FOS like 1, AP-1 transcription factor subunit)
- GABPB1 (GA binding protein transcription factor subunit beta 1)
- HMGCS1 (3-hydroxy-3-methylglutaryl-CoA synthase 1)
- IFRD2 (interferon related developmental regulator 2)
- JMJD6 (jumonji domain containing 6, arginine demethylase and lysine hydroxylase)
- MTF2 (metal response element binding transcription factor 2)
- MYC (MYC proto-oncogene, bHLH transcription factor)
- NET1 (neuroepithelial cell transforming 1)
- NFIB (nuclear factor I B)
- NRIP1 (nuclear receptor interacting protein 1)
- PHLDA1 (pleckstrin homology like domain family A member 1)
- PIK3C2B (phosphatidylinositol-4-phosphate 3-kinase catalytic subunit type 2 beta)
- PLK1 (polo like kinase 1)
- PPARG (peroxisome proliferator activated receptor gamma)
- PSMD2 (proteasome 26S subunit ubiquitin receptor, non-ATPase 2)
- RBBP6 (RB binding protein 6, ubiquitin ligase)
- RSL1D1 (ribosomal L1 domain containing 1)
- SERPINB5 (serpin family B member 5)
- SOX9 (SRY-box transcription factor 9)
- SUV39H1 (SUV39H1 histone lysine methyltransferase)
- TASOR2 (transcription activation suppressor family member 2)
- TFPI (tissue factor pathway inhibitor)
- TIMM9 (translocase of inner mitochondrial membrane 9)
- TIPARP (TCDD inducible poly(ADP-ribose) polymerase)
- TLE1 (TLE family member 1, transcriptional corepressor)
- TSC22D2 (TSC22 domain family member 2)
- TXLNA (taxilin alpha)
- TXNDC9 (thioredoxin domain containing 9)
- USP22 (ubiquitin specific peptidase 22)
- ZHX2 (zinc fingers and homeoboxes 2)
